Organism: Homo sapiens
Source: Enrichr library Sciplex Drug Perturbation Signatures 2025
Set type: genes differentially expressed after treatment with a drug or compound
Resource: https://jaspar.elixir.no/

Up-regulated or higher (500):
TMEM131, MAP4K4, MINK1, MAML3, ZXDC, SAMD5, AKR1B10, MAP2K2, PCGF6, RBM47, TUFM, TACC2, RIN2, ANKLE2, CKS2, S100A10, ALDH1A1, KDM4C, BMPR2, SYNGR2, EIF2B3, KRT8, TMEM135, S100A6, CCDC9,
ABHD12, CLINT1, REV3L, KIF20B, TCERG1, MRPS25, USP37, ERRFI1, EFCAB14, TAF7, DMXL2, TPM2, FRYL, MAP2K1, SREBF1, CST3, TFPI2, TLE1, HSF1, SLC27A4, ELOVL6, RAB3GAP2, SLC35F3, CLIP1, TRIO,
EHMT1, HIVEP1, CCAR1, IL6ST, ZNF37A, LRIF1, PTP4A2, LDHA, PTPRJ, CLTC, EIF4EBP1, EEIG2, PBX1, MPP3, MEGF9, XRCC2, MRTFA, TPM3, BCL2L1, NAT8, KIF3C, NSRP1, STRBP, PSPH, JMJD8,
ARHGAP18, CTBP2, WNK1, ATP2B1, CADM2, PTGR1, PPARGC1B, EPHX1, AKR1C1, USP32, NCOA6, HEATR5B, MAVS, CACNA2D1, VIM, WNT7B, PEMT, IDH1, BAZ1B, SHQ1, FTL, RPL18, SLC35D4, DCAF7, CLSPN,
OPN3, ABCC4, PLEKHB2, RPL15, ARRB2, KTN1, CMTM4, DPYSL2, SYNE2, ZNF236, JUP, NPRL3, ATRX, SLC12A2, DYNLRB1, SLC31A1, WDR27, PGAP1, ANXA1, H1-3, IDI1, PSMB1, BTBD7, DNAJC7, PCSK7,
SLC2A3, ACTN4, HJURP, FHIT, NOL10, SCAF11, CENPF, UTRN, CA5B, ATP1B3, FERMT2, PDE4B, USP22, XPO4, TPD52L1, ATP13A3, TTC3, CTPS2, ACLY, AHSA1, KIF4A, NRIP1, ILF3, VEGFB, ATG13,
ANKRD26, CEMIP2, UGDH, ABI2, NDUFS8, DDX18, DEPDC5, NCOA3, DENND1A, DCAF6, HACD3, PRR12, ZC3H3, PHF14, PLEC, UBE2V2, CLU, PARVA, PFN1, COPS6, PAK1IP1, URI1, MCU, PDPK1, PRRC2C,
CEACAM6, PRIM2, CCT7, BMAL2, HDAC4, CEBPZ, RAB10, CIAO1, SWAP70, ARPC2, PTPN11, MACF1, STAM2, GTF2E2, CHD1, MRPS18B, CDC50A, SBNO1, UBE2Z, SUPT5H, EBF1, TEAD4, PDLIM5, EPRS1, S100A4,
POLR2L, METTL2A, HUWE1, WDR35, ODR4, CNTN1, SH3KBP1, NIPSNAP1, AFTPH, GAB2, GPAT3, MIPOL1, LIPH, CBFB, GPX2, SMC6, ARHGAP35, PHACTR4, PDIA6, GPRC5A, HCFC1, LTBR, GLIS3, SCD, NOL8,
TUBD1, RSPO3, ECPAS, DPF2, DHX37, ABTB3, B4GALT5, LOC112694756, ZFP36L1, SRSF7, SSR3, CRK, MAP3K8, PLCH1, COL5A2, USP9X, MTCL2, RAB3GAP1, PIK3R1, KRT7, EREG, ZZZ3, FBXW11, RBM15, PRKD2,
THOC2, TSKU, CCSER2, SERPINA2, EIPR1, AHCTF1, TEX264, ZC3H8, COMMD10, ARID1B, KIRREL3, AP2S1, NOPCHAP1, NHSL1, NUAK2, PKM, PDE3A, CLSTN1, METAP2, MUSK, NCAPD2, UBE2R2, SUPT6H, SELENOI, PPP1CB,
SCGB2B2, EXOC6B, LDHB, MYOF, ARHGEF9, CKAP4, CMC2, SLC3A2, ITGB1, EEF2K, P4HB, RPS5, FADS2, CDC123, NCOR2, MAP4K5, MTREX, PIEZO1, PCNT, TPX2, SLC1A5, UPF2, RTN3, KHDC4, SNTB2,
AOPEP, ALDH3A2, LARP1, SLC38A6, TULP3, ZNF207, LRRC59, PHC3, FAT1, RPL6, TUT4, CHST11, RPS19, DNMT1, TEAD1, ZNF789, HMGCS1, FAF1, NDUFAF2, PHGDH, PRKAR1B, CC2D1A, BRCA1, TOMM20, BOD1L1,
AVEN, GCNT2, APLP2, FAM222B, PRKX, POTEF, DHX29, ASPH, DENND5B, SLC7A5, NR3C1, HOMER2, AREG, TMSB4X, NUP62, GDI2, SIK3, RSL24D1, ASXL1, WDFY3, SCN9A, OSGIN1, MGST1, DNAJC5, GPATCH2,
ZBTB35, ZFR, TMPO, PLEKHA6, LIMS1, CTCF, MPRIP, LBR, NRCAM, FBXL5, KIF21A, MGAT5, CDCA5, LUZP1, ABCB8, ZFHX4, SNRPB, CLEC16A, MFSD6, LMBR1, ECT2, IGF2BP1, RBFOX3, EPB41L1, MYO5C,
PHB2, ECE1, GNAL, GAPDH, CYBC1, FTH1, GDE1, LSM12, AKR1C3, ACACA, STK4, ANKRD50, USP8, ZNF217, ACTN1, ATAD2B, ANXA11, ASXL2, HSD17B12, DNMT3B, CTNNA1, COPA, AEBP2, ADAM10, RSU1,
FOCAD, ALDH3A1, RFWD3, HKDC1, YBX3, GOLM2, NEBL, SMG9, HERC4, NVL, SET, RPS8, DUSP5, PPP1CA, UBL4A, UBTF, AURKA, INF2, PUM1, TANK, TAGLN2, CSGALNACT2, CMIP, GPC1, KRT18,
MYO10, TOPBP1, YAP1, TET3, TRRAP, SOCS6, G3BP1, MAPKAP1, TRMU, BRD4, NF1, NAGLU, SUMO2, PYGB, CRY1, ACSL3, ENO1, VMP1, PTEN, FBXO34, GTF2I, TAPBP, DOCK5, RBBP7, HRAS,
NSD3, ANXA2, UQCRC2, HNRNPUL1, VPS41, CHLSN, CCNYL1, PCM1, VTA1, ZFHX3, CLASP2, NPEPPS, NTPCR, PPP2R5E, DAPK1, AHNAK2, INTS10, HPS5, KIF13A, ZMIZ1, EIF5AL1, SYT1, YWHAB, TRMT61B, KPNB1,
ABLIM1, PNPT1, KRT81, PSD3, TRAM1, AHNAK, TAX1BP1, ERO1A, MELK, PRTG, CLIP4, BCL11B, TAF15, RANBP2, FAM168B, OGDH, HSP90AA1, CHCHD10, XPR1, GADD45GIP1, ETFA, ESCO1, SFI1, ZNF75A, RANBP17

Down-regulated or lower (500):
UCK2 OLA1 FGD6 SIDT1 TRPM7 JMJD1C APTX MYO1D RIC8B DNAJC11 ERN1 DUSP16 USP3 EEF1D NCOA2 COPB2 PHLPP1 ABCC1 CLASRP ARFGEF3 ZBTB4 RBMS1 EPS8 COBL RPL23
PDE10A CAMKMT NEDD4L GALNT10 TFF1 MUC5B SND1 SPACA6 ADGRA3 TCF25 NCOA1 PPARA CNTNAP3B PLCB1 UBA2 MAP4K3 ATP9A SLMAP STK24 GRB10 MYH10 KRIT1 PSME4 CSTPP1 SPATA6L
RPS11 TM4SF1 ABCC2 TENT2 NR6A1 KLHL5 MAP3K20 LRCH3 TSEN2 KPNA6 TFDP2 SNX14 UBE2E2 DST PTPRM CACNA1D PLS1 TBX18 DEGS1 ZBTB20 PLEKHA1 CKAP5 USP28 DHRS3 VEZF1
PTPRF NPAS2 ATF7IP2 RPL7L1 RGS3 VRK2 UBB ALDH3B1 GLG1 TRA2B TRA2A OGA CERS6 ATRAID RAB1A LATS1 SPTAN1 SLC25A37 NEB P3H4 MZT2A RALGAPA1 ITGA2 ZCCHC7 RNF115
RAP1GAP2 NUP214 ZRANB3 APP RPLP1 EXT1 VPS54 CENPB HIP1 MYO1B PKN2 PGAP2 UBE2O TP53BP1 MBTD1 SPIDR STAT5B GPATCH8 TGFBI MRTFB EIF4G3 PSMD5 PLD5 ARHGEF28 MAP2K4
LIN9 EHBP1 CRADD PAPPA BLTP2 SPTLC2 DSTN HIPK3 PGM2L1 DIP2C DTD1 ARL15 RNF213 AGAP1 TPR MPHOSPH9 MYO19 MTUS1 TRIR G2E3 TANC2 ZNF652 FRMD3 TANC1 PCNX2
CRLS1 ETNK1 PPCDC NOP58 PLCB4 PABPC1 GRAMD1A LIMCH1 ZNF780B NLK HDAC8 HSP90B1 ARHGEF12 ATP6V1A RHBDD1 SIPA1L3 DCTN4 NFAT5 UBE2G1 PHKA2 PAN3 SHLD1 DNASE1L1 PRPF6 SMC4
PPFIBP1 HSDL2 STK39 UBAP2 SPPL2A CERT1 ADGRG6 NAT10 ACTR2 SDCCAG8 PDXDC1 SEPTIN6 LCLAT1 PICALM TNRC18 SPECC1 RHPN2 SMURF2 FBXL20 FAU CFH RAPGEF1 SLC23A1 MUC5AC EDN1
AKAP13 STAT3 KAT6B NR2C2 NFATC3 TTC28 THADA TSG101 VTI1A DSCAM SDC1 ARFGEF2 AAK1 SLC39A11 RNF43 CDR2 SNAP25 CD44 FGG SIRT7 RICTOR GALNT15 ACTR3 GPC6 NDRG3
PTCD3 EFNA5 IPO7 FBXL17 FLNB MRPL13 SNX6 TC2N MAP7 WAC EIF2AK1 PDIA3 NR1D2 LSM14A USP34 YIPF4 GRIN2D RPL28 EEIG1 MVP NRF1 LARP1B CEP170 PPP6R3 ARHGAP21
HDHD3 SBF2 KLF13 CCDC14 MORC4 NRG1 RABGAP1L IGF2BP3 CAAP1 DCAKD PHF21A PRC1 PIKFYVE PIP5K1A RSF1 SCAI CCDC92 GNB1 ARIH1 ZYG11B FBXO17 RAB31 SMARCC1 CDKAL1 RPH3AL
PLEKHA5 PFKP MIDN SPAG9 HIF1A TNPO1 ERMP1 LPCAT3 PRKCA CCDC125 UBE2K SLC9A8 INO80 RRBP1 KIF18B ELMO1 TP53 SLC20A2 KYNU KIF1B FBXW8 PDE8A GFPT1 FILIP1 EZH2
IKBIP CAPRIN1 WWTR1 EDEM3 ADAMTS10 BRAF HDGFL3 CP SEPTIN9 AUH GSK3B TBL1XR1 RPL11 BTBD9 SERINC5 RDX P4HA1 BCAR3 FSTL4 SRRM2 TMEM245 MDN1 MYADM SPTBN1 ACYP2
FLVCR1 TP63 RPS16 IMMP2L IGF1R RAP1B ZEB1 FN1 SCAF8 CYP24A1 COG5 RAB6A MPG MCFD2 SLC25A13 C5 RPLP0 ABCC3 CYSTM1 OPHN1 HAVCR1 NRP1 PDS5A NUMB BORCS5
NUCB2 ARHGAP12 RPL39 RPL23A GLYR1 HIPK2 ANXA4 PAFAH1B1 CCDC57 BCAS3 PDGFD RPL13A ABR MLPH FGA WWOX NAP1L1 AFF1 SRGAP1 SQSTM1 SLC38A2 RBM6 EML2 NANS FAM107B
CABLES1 OSBPL3 EXOC6 ERBB3 ACBD6 FAF2 FARS2 FCGBP FBXO11 ACTG1 PRRC2B PCSK5 RUSC2 TPCN1 SMAD6 MICU1 CNOT10 GPCPD1 TMTC2 ARID4B TGIF1 STYXL1 SPOP DFFA TCF7L2
SAMD8 PCBP2 DYM NUDT19 SUCO GART RBM14-RBM4 CANX KMT5B NHS WASL LARP4 TNPO2 CSNK1A1 TBC1D8 SH3PXD2A RPL29 RPS14 GNG12 COA1 SPC25 EIF2S1 RSL1D1 EIF4G1 CNOT2
PHKB PDE4D ARHGAP26 PATJ POLA1 SNRPA1 PON2 EXOC4 DENND4C RACK1 YARS1 PLEKHH2 METTL16 PDIA5 UBE3A R3HDM1 ITGA3 PPP4R1 NIPBL CYB5B CFLAR LRP6 CA12 EEF2 ZNF148
ATM CCNT1 ERGIC1 TNFRSF1A RPS7 GTPBP4 GNL2 NUDCD3 SPIRE1 SERBP1 NEK7 PLIN3 FRS2 AKT3 WWC1 SLC17A5 ABHD2 RHOBTB1 MKI67 RPL8 GPRIN3 FGB ZBTB38 DDX6 DDI2
PDZD8 SYNRG VSIG10 JARID2 TFPI AKAP1 RCOR1 KANSL1 C1RL MTBP PCDH9 CLMN SPG11 CTSB CLDN2 GABPB1 LPGAT1 NECTIN2 TMEM230 IQCB1 MSI2 YWHAQ HOOK2 WIPF1 DCDC1

Gene set: A549 TOFACITINIB 10NM 24H
